Organism: Mus musculus
Source: Enrichr library Microbe Perturbations from GEO
Set type: genes differentially expressed after infection
Resource: http://www.ncbi.nlm.nih.gov/geo/

Up-regulated or higher (450):
Rab5if, Prss3b, 4833439L19Rik, Abcc3, Abcg2, Acaa2, Ace2, Acod1, Acsl5, Actn4, Adamdec1, Adck1, Agr2, Ahnak, Akr1a1, Akr1b8, Alas1, Aldh9a1, Aldoa, Aldob, Amy2a4, Amy2a5, Anxa11, Anxa2, Ap3b1,
Ap3d1, Ap3s1, Apob, App, Arfgap3, Arglu1, Arl1, Arl6ip1, Arpc2, Asns, Atl2, Atp1a1, Atp1b3, Atp5f1a, Atp5f1c, Atp5mk, Atp6v0c, Atp6v1g1, AU040320, AW112010, Azin1, B4galt1, Becn1, Bgn, Btg2,
C3, C4a, Calm1, Calm2, Cant1, Capns1, Capza2, Ccl2, Ccnb2, Ccnl2, Cd14, Cd164, Cd47, Cd63, Cdc20, Cebpd, Cel, Cela1, Cela2a, Chchd10, Chchd3, Chd4, Chil3, Chmp4b, Chuk,
Clic4, Clk1, Cltc, Cmip, Cmpk1, Col1a1, Col4a1, Col4a2, Copa, Copb2, Cox6a1, Cox7a2l, Cpne3, Cps1, Cpt1a, Cript, Csnk1a1, Ctbp1, Ctdsp2, Ctla2a, Ctnnb1, Ctrb1, Ctss, Cxcl2, Cxcl5,
Cxcl9, Cyc1, Dag1, Dazap2, Dbi, Dbnl, Dcn, Ddb1, Degs2, Dek, Dmbt1, Dnaaf10, Dnajc10, Dnm1, Dstn, Dusp1, Dync1h1, Dynll1, Dynlt1a, Eif1, Eif2s3x, Eif3c, Emp1, Eno1b, Epcam,
Epn1, Erbb3, Erdr1x, Erh, Ero1a, Ewsr1, F11r, F2rl1, Fam120a, Fam162a, Fcgbp, Fkbp1a, Fkbp4, Fkbp5, Flii, Fth1, Furin, Gapdh, Gbp2, Gbp3, Gbp7, Glrx3, Gm11353, Gm11847, Gm15772,
GM19491, Gm7367, Gnai2, Gnas, Gng5, Golm1, Gorasp2, Gp1bb, Lilrb4b, Gpx3, Gsk3a, Gsr, Gk, H1f0, H2-K1, H2-Q7, H2ac6, H2az1, H3f3b, Hdgf, Hdlbp, Gml2, Hif1a, Hmgcs1, Hmgn1,
Hnrnpa2b1, Hp, Hpcal1, Hsd17b11, Hsd17b12, Hsp90ab1, Hsp90b1, Hspa8, Hspa9, Hspd1, Id2, Idh1, Ifi47, Ifitm3, Igf2bp2, Igh-VJ558, Igkv4-55, Igkv4-58, Igkv4-59, Igkv4-68, Igkv4-70, Igkv4-72, Igkv4-74, Igkv4-91, Igkv6-15,
Igtp, Iigp1, Il10rb, Il1b, Irf8, Irgm2, Isoc1, Itgb1, Itm2b, Ivns1abp, Jchain, Jtb, Kcnk1, Kdelr1, Klk1b9, Krt19, Krt20, Lamc2, Lamp2, Lats2, Lcn2, Ldha, Ldlr, Lgals1, Lgals3,
Lgals4, Lgals9, Lin7c, Litaf, Lmo7, LOC67527, Lpp, Lrba, Lrg1, Lrrc59, Lta4h, Ly6c1, Ly6e, Ly6a, Mapk6, Marchf6, Mcfd2, Mef2d, Mgst1, Mia2, Mmp3, Mmp7, Ifi211, Morf4l1, Morf4l2,
Mpeg1, Mpp1, Mrfap1, Mrpl18, Mrpl52, Msrb1, Mt1, Mt2, Muc17, Myadm, Myh9, Myo1d, Nampt, Nars1, Nckap1, Ndrg1, Ndufa5, Ndufb5, Ndufs2, Ndufs3, Ndufs6, Nfkb1, Nipsnap2, Nisch, Nucb1,
Pabpc1, Pcbp1, Pcbp2, Pdcd4, Pdhb, Perp, Pfkl, Pgk1, Pglyrp1, Gpi1, Pigr, Pkm, Plec, Plekhb2, Plet1, Plp2, Plscr1, Pnliprp1, Pnrc2, Pomp, Ppa1, Ppia, Ppp1cc, Ppp1r21, Pptc7,
Prdx1, Prdx6, Prom1, Prss2, Prss30, Prss32, Try5, Psap, Psma2, Psma3, Psma5, Psma6, Psmc6, Psmd11, Ptk2b, Ptma, Ptp4a1, Pttg1ip, Rab11a, Rab5a, Rab5c, Rac1, Rack1, Rad21, Ralbp1,
Rbbp7, Rbm3, Rbp2, Reg2, Reg3g, Retnlb, Rflnb, Rhob, Rnasek, Rnf10, Rnf141, Rpia, Rpl18, Rpl28, Rpl3, Rpl5, Rpl7, Rpl7a, Rpn2, Rps10, Rps11, Rps19, Rps26, Rps3a1, Rrbp1,
Rsrp1, Rtn4, S100a11, S100a6, S100a8, S100a9, Saa3, Sat1, Scamp1, Scd2, Sdhd, Sec16a, Sec61a1, Sec61g, Selenof, Selenot, Serinc3, Serp1, Serpina3g, Serpinb6a, Serping1, Sft2d1, Sgk1, Shroom3, Slc12a2,
Slc25a15, Slc25a20, Slc44a1, Slc66a3, Slfn4, Slmap, Smad1, Smad4, Smpdl3a, Snx3, Snx9, Socs3, Spg21, Spink4, Spint1, Sptlc2, Sqle, Srsf11, Srsf2, Srsf5, Srsf6, Sumo1, Sumo3, Sun2, Svil,
Sypl1, Tab2, Tap1, Tat, Tax1bp1, Tgtp1, Timm23, Timp1, Tkt, Tm9sf2, Tmed10, Tmed4, Tmed7, Tmem119, Tmem131, Tmem165, Tmem176b, Tmem234, Tmod3, Tmsb10, Tpi1, Tpt1, Tra2b, Trim25, Try10,
Tspan8, Tuba1a, Tuba1b, Txn1, Txndc5, Txnrd1, Tyrobp, U2af2, Uba2, Ubb, Ubc, Ubl3, Ugdh, Uqcr10, Uqcrb, Uqcrc2, Uqcrq, Vapa, Vil1, Vmp1, Xbp1, Ybx1, Ywhag, Ywhah, Zfp207

Down-regulated or lower (150):
- Aamp (angio-associated migratory protein)
- Actb (actin, beta)
- Actg1 (actin, gamma, cytoplasmic 1)
- Ada (adenosine deaminase)
- Ang3 (angiogenin, ribonuclease A family, member 3)
- Aoc1 (amine oxidase, copper-containing 1)
- Apoa1 (apolipoprotein A-I)
- Apoa4 (apolipoprotein A-IV)
- Apoc2 (apolipoprotein C2)
- Arhgap45 (Rho GTPase activating protein 45)
- Arhgdia (Rho GDP dissociation inhibitor alpha)
- Arhgdib (Rho, GDP dissociation inhibitor beta)
- Atp5f1e (ATP synthase F1 subunit epsilon)
- Bin1 (bridging integrator 1)
- Bsg (basigin)
- Btf3 (basic transcription factor 3)
- Grcc10 (gene rich cluster, C10 gene)
- Ccl25 (C-C motif chemokine ligand 25)
- Ccr6 (C-C motif chemokine receptor 6)
- Cd19 (CD19 antigen)
- Cd37 (CD37 antigen)
- Cd52 (CD52 antigen)
- Cd53 (CD53 antigen)
- Cd72 (CD72 antigen)
- Cd74 (CD74 antigen (invariant polypeptide of major histocompatibility complex, class II antigen-associated))
- Cd79a (CD79A antigen (immunoglobulin-associated alpha))
- Cd79b (CD79B antigen)
- Cd83 (CD83 antigen)
- Cdhr5 (cadherin-related family member 5)
- Cfl1 (cofilin 1, non-muscle)
- Ckb (creatine kinase, brain)
- Clca1 (chloride channel accessory 1)
- Cmbl (carboxymethylenebutenolidase homolog)
- Coro1a (coronin, actin binding protein 1A)
- Cox7c (cytochrome c oxidase subunit 7C)
- Crip1 (cysteine-rich protein 1)
- Ctsd (cathepsin D)
- Cubn (cubilin)
- Cyp2b10 (cytochrome P450, family 2, subfamily b, polypeptide 10)
- Cyp2d12 (cytochrome P450, family 2, subfamily d, polypeptide 12)
- Cyp2d26 (cytochrome P450, family 2, subfamily d, polypeptide 26)
- Cyp3a11 (cytochrome P450, family 3, subfamily a, polypeptide 11)
- Cyp3a16 (cytochrome P450, family 3, subfamily a, polypeptide 16)
- Cyp3a25 (cytochrome P450, family 3, subfamily a, polypeptide 25)
- Cyp4v3 (cytochrome P450, family 4, subfamily v, polypeptide 3)
- Ddc (dopa decarboxylase)
- Defa-rs12 (defensin, alpha, related sequence 12)
- Defa2 (defensin, alpha, 2)
- Defa17 (defensin, alpha, 17)
- Defa20 (defensin, alpha, 20)
- Defa23 (defensin, alpha, 23)
- Defa24 (defensin, alpha, 24)
- Defa26 (defensin, alpha, 26)
- Dhrs1 (dehydrogenase/reductase 1)
- Eef1a1 (eukaryotic translation elongation factor 1 alpha 1)
- Eif3k (eukaryotic translation initiation factor 3, subunit K)
- Fabp2 (fatty acid binding protein 2, intestinal)
- Fabp6 (fatty acid binding protein 6)
- Fam151a (family with sequence simliarity 151, member A)
- Fkbp8 (FK506 binding protein 8)
- Gabarap (gamma-aminobutyric acid receptor associated protein)
- Gimap4 (GTPase, IMAP family member 4)
- Defa35 (defensin, alpha, 35)
- Gm10221 (predicted gene 10221)
- Rps18-ps6 (ribosomal protein S18, pseudogene 6)
- Defa30 (defensin, alpha, 30)
- Ighv1-74 (immunoglobulin heavy variable 1-74)
- Rpl27a-ps4 (ribosomal protein L27A, pseudogene 4)
- Gpx2 (glutathione peroxidase 2)
- Gstm1 (glutathione S-transferase, mu 1)
- Gstm3 (glutathione S-transferase, mu 3)
- H1f2 (H1.2 linker histone, cluster member)
- H2-Aa (histocompatibility 2, class II antigen A, alpha)
- H2-Ab1 (histocompatibility 2, class II antigen A, beta 1)
- H2-T13 (histocompatibility 2, T region locus 13)
- H2-D1 (histocompatibility 2, D region locus 1)
- H2-DMb1 (histocompatibility 2, class II, locus Mb1)
- H2-DMb2 (histocompatibility 2, class II, locus Mb2)
- H2-Eb1 (histocompatibility 2, class II antigen E beta)
- H2-K2 (histocompatibility 2, K region locus 2)
- H2-Oa (histocompatibility 2, O region alpha locus)
- H2-Ob (histocompatibility 2, O region beta locus)
- H2-Q2 (histocompatibility 2, Q region locus 2)
- Hadh (hydroxyacyl-Coenzyme A dehydrogenase)
- Hk1 (hexokinase 1)
- Ighg (Immunoglobulin heavy chain (gamma polypeptide))
- Ighg2b (immunoglobulin heavy constant gamma 2B)
- Ighm (immunoglobulin heavy constant mu)
- Ighv14-2 (immunoglobulin heavy variable 14-2)
- Igk-V28 (immunoglobulin kappa chain variable 28 (V28))
- Igkc (immunoglobulin kappa constant)
- Igkv12-46 (immunoglobulin kappa variable 12-46)
- Igkv6-23 (immunoglobulin kappa variable 6-23)
- Itln1 (intelectin 1 (galactofuranose binding))
- Lamp1 (lysosomal-associated membrane protein 1)
- Lcp1 (lymphocyte cytosolic protein 1)
- Lct (lactase)
- Lgals2 (lectin, galactose-binding, soluble 2)
- LOC100043921
- LOC100504882
- LOC381765 (uncharacterized LOC381765)
- Ltb (lymphotoxin B)
- Lyz2 (lysozyme 2)
- Maoa (monoamine oxidase A)
- Mfge8 (milk fat globule EGF and factor V/VIII domain containing)
- Mgst3 (microsomal glutathione S-transferase 3)
- Mif4gd (MIF4G domain containing)
- Mme (membrane metallo endopeptidase)
- Ms4a1 (membrane-spanning 4-domains, subfamily A, member 1)
- Myl12b (myosin, light chain 12B, regulatory)
- Nherf1 (NHERF family PDZ scaffold protein 1)
- Ocm (oncomodulin)
- Plac8 (placenta-specific 8)
- Plbd1 (phospholipase B domain containing 1)
- Plk3 (polo like kinase 3)
- Pnp (purine-nucleoside phosphorylase)
- Ptp4a3 (protein tyrosine phosphatase 4a3)
- Rabac1 (Rab acceptor 1 (prenylated))
- Rac2 (Rac family small GTPase 2)
- Rfk (riboflavin kinase)
- Rhog (ras homolog family member G)
- Rnf167 (ring finger protein 167)
- Rpl10a (ribosomal protein L10A)
- Rpl13 (ribosomal protein L13)
- Rpl19 (ribosomal protein L19)
- Rpl34 (ribosomal protein L34)
- Rpl41 (ribosomal protein L41)
- Rpl6 (ribosomal protein L6)
- Rpl8 (ribosomal protein L8)
- Rplp0 (ribosomal protein lateral stalk subunit P0)
- Rps15a (ribosomal protein S15A)
- Rps16-ps2 (ribosomal protein S16, pseudogene 2)
- Rps2 (ribosomal protein S2)
- Rps23 (ribosomal protein S23)
- Rps24 (ribosomal protein S24)
- Rps27rt (ribosomal protein S27, retrogene)
- Rps3 (ribosomal protein S3)
- Rpsa-ps10 (ribosomal protein SA, pseudogene 10)
- Scp2 (sterol carrier protein 2, liver)
- Sec61b (SEC61 translocon subunit beta)
- Slc31a1 (solute carrier family 31, member 1)
- Slc34a2 (solute carrier family 34 (sodium phosphate), member 2)
- Slc39a4 (solute carrier family 39 (zinc transporter), member 4)
- Sprr2b (small proline-rich protein 2B)
- Sprr2e (small proline-rich protein 2E)
- Sprr2i (small proline-rich protein 2I)
- St3gal4 (ST3 beta-galactoside alpha-2,3-sialyltransferase 4)
- Tagln2 (transgelin 2)
- Tle5 (TLE family member 5, transcriptional modulator)
- Reg1 (regenerating islet-derived 1)

Gene list: Yersinia enterocolitica_mouse_Peyer's patch_GDS2100_microbe:87
Study: GDS2100
